Gene list: CPC014 A549 24H-BRD-U33728988-10.0
Species: Homo sapiens
Database: Enrichr library LINCS L1000 Chem Pert
Set type: genes differentially expressed after treatment with a drug or compound
Resource: https://clue.io/

Up-regulated or higher (52):
ACO2, ADAM10, ADK, AKAP13, ALDH4A1, ATP6V1C1, BAG3, CASP6, CD40, CDC14A, CNOT7, COMMD4, CRLF1, CTTN, CYP2J2, DNAJC6, DNM1L, DTX2, ETF1, FOXF1, FRS2, GJD2, GNAT1, HBB, HNRNPA3,
HUS1, ID4, IFNW1, INO80B, ITGB5, ITGB6, KIAA0509, LMO4, NIPSNAP1, NPAS2, NPTN, NRIP3, PCM1, PPFIBP2, PPP1R16B, PRR14, PTGDR, PTPRO, RADX, RFPL2, RNASEH2A, RPL18, SLC29A1, TAF6, TCF12,
TM4SF1, TMEM177

Down-regulated or lower (58):
CETN3 CCPG1 ADH5 SNCA KIFBP EPS8L2 DNAH3 CDC25B TIMELESS ANXA5 ARL1 DEGS1 GAP43 BCAT1 HROB ADAM5 GCAT CAT BSPRY COX7C ANKLE2 STAT5B AJAP1 CCNC GFI1B
ASRGL1 ATOX1 CCR10 ARRB2 LAGE3 MROH9 GALNT2 PARP2 ASS1 HK1 EED DUSP3 FMO2 RETREG2 HADHB CD86 CIAO3 AURKA FIRRM THAP11 ADRA1A FXYD5 DFFB EPB41L1 DYRK2
RRP8 ATP5MJ GNAS RSU1 ATP6V1D PGRMC1 TOR1A ANXA2
